AA-14-DQ28_0.1uM
Homo sapiens, Harmonizome dataset NIBR DRUG-seq U2OS MoA Box Gene Expression Profiles

Dose=0.1uM, Estradiol (Novartis, 5757)

Link: https://pubchem.ncbi.nlm.nih.gov/compound/5757
Set type: drug perturbation
Association: gene-drug perturbation associations by differential expression of gene following drug perturbation
Measurement: gene expression by RNA-seq

Increased expression (2):
- BUD31 (BUD31 spliceosome associated protein)
- GNA12 (G protein subunit alpha 12)
